Gene list: CRCGN014_HEPG2_24H:N03
Species: Homo sapiens
Database: Harmonizome dataset Carcinogenome Chemical Perturbation Carcinogenicity Signatures
Description: 1,2-dibromoethane 39.2 um perturbation at 24 h in HEPG2 (Carcinogenome)
Set type: small molecule perturbation
Association: gene-small molecule perturbation associations by differential expression of gene following small molecule perturbation
Measurement: gene expression by L1000 assay

Increased expression (17):
CHN1 C2CD2 CYCS P4HTM PPARG UBQLN2 SQOR MAP7 GSTZ1 KLHL9 CXCL2 FOS SOCS2 CD177 TIAM1 CD40 CYB561

Decreased expression (13):
TLR4, ST6GALNAC2, SLC25A13, IARS2, ADI1, ZNF586, TLCD3A, EGF, RNF167, DERA, RRP12, VPS54, CRISP3
